Organism: Homo sapiens
Source: Harmonizome dataset LINCS L1000 CMAP Signatures of Differentially Expressed Genes for Small Molecules
Set type: small molecule perturbation
Association: gene-small molecule associations by differential expression of gene following small molecule perturbation
Measurement: gene expression by L1000 assay

Increased expression (16):
- ATP2A3 (ATPase sarcoplasmic/endoplasmic reticulum Ca2+ transporting 3)
- ESM1 (endothelial cell specific molecule 1)
- ALOX5AP (arachidonate 5-lipoxygenase activating protein)
- CHEK1 (checkpoint kinase 1)
- MMP2 (matrix metallopeptidase 2)
- CPE (carboxypeptidase E)
- COL4A1 (collagen type IV alpha 1 chain)
- SULF1 (sulfatase 1)
- AURKB (aurora kinase B)
- CD200 (CD200 molecule)
- LRRC15 (leucine rich repeat containing 15)
- CEACAM6 (CEA cell adhesion molecule 6)
- KRT20 (keratin 20)
- CX3CR1 (C-X3-C motif chemokine receptor 1)
- ADGRF5 (adhesion G protein-coupled receptor F5)
- PLEKHM1 (pleckstrin homology and RUN domain containing M1)

Decreased expression (26):
- ALDH3A1 (aldehyde dehydrogenase 3 family member A1)
- AQP3 (aquaporin 3 (Gill blood group))
- ARL6IP5 (ARF like GTPase 6 interacting protein 5)
- CHIC2 (cysteine rich hydrophobic domain 2)
- CHPT1 (choline phosphotransferase 1)
- CPM (carboxypeptidase M)
- DNAJB2 (DnaJ heat shock protein family (Hsp40) member B2)
- DUSP10 (dual specificity phosphatase 10)
- GABRP (gamma-aminobutyric acid type A receptor subunit pi)
- GCLC (glutamate-cysteine ligase catalytic subunit)
- GHR (growth hormone receptor)
- GLRX (glutaredoxin)
- HOXC6 (homeobox C6)
- HSPA1A (heat shock protein family A (Hsp70) member 1A)
- IGFBP6 (insulin like growth factor binding protein 6)
- KYNU (kynureninase)
- MCOLN1 (mucolipin TRP cation channel 1)
- NPY (neuropeptide Y)
- NUP98 (nucleoporin 98 and 96 precursor)
- PPM1H (protein phosphatase, Mg2+/Mn2+ dependent 1H)
- PROM1 (prominin 1)
- RARRES1 (retinoic acid receptor responder 1)
- SNHG32 (small nucleolar RNA host gene 32)
- STOM (stomatin)
- TGM2 (transglutaminase 2)
- TM4SF1 (transmembrane 4 L six family member 1)

Gene list: BRD-K76211160_4-Fluoro-N-pyridin-3-yl-benzamide_VCAP_6.0_h_10.0_um
